EPZ-015666
Homo sapiens, Enrichr library LINCS L1000 Chem Pert Consensus Sigs

Set type: genes differentially expressed after treatment with a drug or compound
Resource: https://maayanlab.cloud/sigcom-lincs/#/Download

Up-regulated or higher (247):
ABCF1, ACLY, ACTN2, ADAMTS5, ADIPOQ, AFG2B, AHNAK, AK4, AMOTL2, AP1G1, APEX1, AR, ARHGAP32, ARL4C, ASB8, ATP1A2, ATP5MG, AUTS2, BLMH, BPI, CA2, CA3, CA4, CAMP, CARMIL1,
CCL2, CD36, CD99, CDC42, CEACAM1, CEACAM6, CEACAM8, CENPE, CES1, CGA, CIDEC, CKM, CKMT2, CLU, COG7, CRIP1, CRK, CRYAB, CSRP3, CST3, CTSB, CTSG, CX3CR1, CYB5A, CYBB,
CYTL1, DACH1, DCP1A, DDX21, DEFA4, DES, DHDDS, DIP2A, DIXDC1, DNAJA3, DNAJC7, DPYSL3, ECHDC3, EDNRA, EIF2S3, EIF5B, ELANE, EMX2, ESR1, F13A1, FASTKD5, FBL, FCER1G, FCN1, FHL1,
FLRT3, FLT3, GABRE, GALNT12, GALNT6, GINS1, GJA1, GLUL, GNAS, HBD, HIC2, HILPDA, HK2, HOPX, HOXB2, HOXB6, HSPA14, HSPB7, HSPB8, IDH3B, IFI30, IGFBP5, IRF8, KAT6A, KIF20A,
KIF3B, LAMP5, LDB3, LEP, LGALS3, LMNB1, LMNB2, LRIG1, LRP2, LRP8, LRRC37A3, LSM1, LTF, LYZ, MAFB, MAN2A1, MAP4K4, MAP7, MAPRE1, MB, MCM6, MECP2, MEIS1, MEX3D, MMP8,
MMP9, MPO, MS4A3, MYL1, MYL2, NANOG, NDUFAB1, NETO2, NHERF1, NLRP2, NPIPB3, NPM1, NPTX1, NRGN, NRIP3, NSDHL, NTS, PAFAH1B1, PAGE4, PARP1, PBX1, PCLAF, PCNA, PDLIM5, PDZK1,
PDZRN3, PFKFB3, PGAM1, PGD, PGK1, PHACTR2, PHACTR4, PHC3, PITX1, PLIN1, PNO1, POLE3, PPID, PPIG, PRKAG2, PRPF4, PUDP, RAB4A, RAB5IF, RAD23B, RBFOX1, RBMS1, RBP4, REEP1, RNASE2,
RNASE3, RNF125, RPL10, RPL14, RPL26, RPP14, RSL1D1, S100A12, S100A8, S100A9, SCD5, SCGB1D2, SCGB2A1, SCGB2A2, SELENOP, SEMA6A, SERPINA1, SERPINB2, SET, SIAH2, SIGLEC15, SLC10A3, SLC1A3, SLC24A3, SLC25A37,
SLC2A1, SLC2A3, SLC4A1, SLC6A8, SLN, SNAP25, SNRPB, SNRPB2, SNX5, SORBS1, SOX11, SOX4, SPARCL1, SPINK2, SPON1, TACC1, TCN1, TENT5A, TFF1, TFF3, TGFBR3, THOC2, TIMM8B, TMEM158, TMEM230,
TNC, TNNC1, TNNT1, TNS3, TPM4, TRMT2B, TSPAN5, TYROBP, USP7, UXT, VCAN, VDAC1, XRCC2, ZBTB18, ZBTB35, ZBTB43, ZNF160, ZNF264, ZNF430, ZNF44, ZNF91, ZW10

Down-regulated or lower (245):
DDIT4, GC, CIRBP, TDO2, ITM2C, PCK2, ICAM2, ZFAND1, SMAD2, UPF3A, PSAT1, MMP10, TMEM106B, PDGFA, MBNL2, PRAF2, PAWR, RARRES2, PSPH, TGFA, DNM1L, PALLD, MYO1D, MICALL2, SAV1,
FKBP11, MCTP1, GADD45A, LAMP3, TES, RND3, SPATA20, BSCL2, NUCB2, ABCG1, LACTB2, RHOB, LY96, SLAMF7, GPNMB, ETV5, NPAS2, GCH1, ALCAM, SLC25A13, GOLGA8H, SOX10, NEDD9, AEBP1, SRGN,
NBR1, TRAP1, CFH, FKBP1B, ZMYM2, IMPA1, COL17A1, WASF1, ZSCAN18, TCTA, CYP3A7, DDAH1, GALNT10, DPYD, KRT15, CXCL5, PRKCA, SERPINB5, SDCBP, RFK, HSPA4L, CAPRIN2, CD59, TOM1L1, SLC38A6,
PNOC, CLGN, RPS6KA2, PSIP1, KRT7, SNX10, PKP1, SEL1L3, KRT17, UPP1, SORBS2, ALDH2, OSBPL3, CRISPLD2, SGPP1, TSPAN4, CD58, EXT1, HIP1R, PTPRK, AGTR1, TPD52, RCAN1, TMEM176B, CBS,
ANXA1, NUPR1, PXN, TNFRSF17, CCL20, COTL1, SLC7A1, DUSP22, RTN3, TMEM176A, SIK1, SKAP2, FGFR3, DLK1, SERPINE2, TRIM29, DOCK4, KRT14, TBC1D31, PHGDH, ATF4, PIR, SPINK1, TSPAN8, PRUNE2,
PLAT, ITGB4, S100A2, SCG5, AGRN, IL13RA2, PACSIN2, CD38, MET, GRB7, BGN, SDC1, ASAP2, CAV2, DNAJC12, ME1, APPBP2, PAPSS2, LUC7L3, RRAGD, GCLM, NR3C1, MAGEA4, ARNT2, FZD6,
NFIL3, LAMC2, MAGEA3, IL1A, SYNM, HSPA13, INHBE, ARG2, GSAP, GAS6, HTATIP2, CCN2, MICU2, HEBP1, PCGF2, DNAJC6, KDELR3, TUBB2B, AQP3, CDK5RAP3, CTH, LAMB3, CD40, CLDN3, ROBO1,
SPAG1, COL9A3, SUN1, KRR1, TSPYL5, SHC1, CHAC1, WSB2, CHST11, C2, MLF1, PLEKHM1, USP18, F2RL1, SFN, STAMBP, FAM117A, MLLT11, MCOLN1, SYBU, EAF2, CXCL1, MAGEA12, ASNS, SHTN1,
ITGA3, CXCL8, TSC22D3, CYP1A1, SREBF2, GIPC1, MDK, IGFBP1, ZFP36, TUBB2A, AMDHD2, PGAP3, CSRP1, RNF13, JCHAIN, SWAP70, SDC3, VAT1, CXCL6, SNAI2, MZB1, CXADR, COL9A2, PRKAR1A, PRAME,
CRELD2, NT5E, MTG1, PCSK1N, CD55, CYP1B1, RHOC, GALC, PARP8, TRIB3, TM4SF4, SGCE, POU2AF1, PDLIM4, SRPK2, ASS1, C1S, IGFBP4, ENOPH1, MAGEA6
